# BRD-A16820783_-666_MCF7_6.0_h_10.0_um

Organism: Homo sapiens
Source: Harmonizome dataset LINCS L1000 CMAP Signatures of Differentially Expressed Genes for Small Molecules
Set type: small molecule perturbation
Association: gene-small molecule associations by differential expression of gene following small molecule perturbation
Measurement: gene expression by L1000 assay

Increased expression (27):
1060P11.3 ANXA4 ARG2 CCL20 CD24 CFB COMP CXCL8 DDIT4 ENO2 FLNA IER3 IGFBP6 IVNS1ABP JUN MBP MSN NTRK2 RBPMS RCAN1 RGCC SERPINA5 STMN2 TFPI2 TKTL1
TPP1 VSNL1

Decreased expression (17):
- ATP5MJ (ATP synthase membrane subunit j)
- CANT1 (calcium activated nucleotidase 1)
- RRP12 (ribosomal RNA processing 12 homolog)
- DCN (decorin)
- PPP2R3C (protein phosphatase 2 regulatory subunit B''gamma)
- SLC27A2 (solute carrier family 27 member 2)
- POLG2 (DNA polymerase gamma 2, accessory subunit)
- INSIG1 (insulin induced gene 1)
- TUBB6 (tubulin beta 6 class V)
- MICU2 (mitochondrial calcium uptake 2)
- ATF5 (activating transcription factor 5)
- TBX2 (T-box transcription factor 2)
- RAD23B (RAD23 nucleotide excision repair protein B)
- UBR7 (ubiquitin protein ligase E3 component n-recognin 7)
- ODC1 (ornithine decarboxylase 1)
- MSLN (mesothelin)
- ITGB1BP1 (integrin subunit beta 1 binding protein 1)
